Gene set: CPC013 PC3 6H-np-001821-10.0
Species: Homo sapiens
Database: Enrichr library LINCS L1000 Chem Pert
Set type: genes differentially expressed after treatment with a drug or compound
Resource: https://clue.io/

Up-regulated or higher (28):
- AKAP8L (A-kinase anchoring protein 8 like)
- ALDH3A2 (aldehyde dehydrogenase 3 family member A2)
- ALDOB (aldolase, fructose-bisphosphate B)
- ATF7IP2 (activating transcription factor 7 interacting protein 2)
- BNC2 (basonuclin zinc finger protein 2)
- CDHR1 (cadherin related family member 1)
- CXCL9 (C-X-C motif chemokine ligand 9)
- DICER1 (dicer 1, ribonuclease III)
- ERLIN1 (ER lipid raft associated 1)
- HMOX1 (heme oxygenase 1)
- HNF4A (hepatocyte nuclear factor 4 alpha)
- HSP90B1 (heat shock protein 90 beta family member 1)
- HSPH1 (heat shock protein family H (Hsp110) member 1)
- IGHM (immunoglobulin heavy constant mu)
- KDM4A (lysine demethylase 4A)
- KIDINS220 (kinase D interacting substrate 220)
- LHX1 (LIM homeobox 1)
- MELK (maternal embryonic leucine zipper kinase)
- NALF2 (NALCN channel auxiliary factor 2)
- NOX4 (NADPH oxidase 4)
- NSDHL (NAD(P) dependent 3-beta-hydroxysteroid dehydrogenase NSDHL)
- POLD4 (DNA polymerase delta 4, accessory subunit)
- PTK2B (protein tyrosine kinase 2 beta)
- SMC1A (structural maintenance of chromosomes 1A)
- SOX11 (SRY-box transcription factor 11)
- SYNGR3 (synaptogyrin 3)
- WASHC3 (WASH complex subunit 3)
- WWOX (WW domain containing oxidoreductase)

Down-regulated or lower (29):
RECK, ARID4B, ASMT, DPF2, SPAG7, GCAT, MYO1F, RBCK1, NUS1P3, ACSBG1, KIF2C, SKIC2, BRF2, P2RY14, CASP6, NRSN2, P2RY2, DR1, TARBP1, ATF1, DDX3X, MAPKAPK2, BBS10, BLOC1S1, RASGRF1,
ATP6V0A2, ATP5MG, BAIAP2, FERMT2
